DTX3
Homo sapiens, CM4AI KOLF21J CRISPRi Gene Perturbation Atlas, Harmonizome

Up-regulated genes (225):
ADCY10, ADRB1, ADTRP, AKR1B10, ALKBH5, AMER2, AMH, ANKRD55, AQP4, ARHGAP29, ARMCX5-GPRASP2, ASCL2, ASIC4, ATOH1, ATP1A2, ATPSCKMT, BBS5, BOP1, BRF1, C19orf67, C1orf105, C7orf57, C9orf50, CA5B, CACNG5,
CAPSL, CCR3, CCR7, CD3D, CD6, CD93, CDADC1, CDCP2, CDH17, CDKN2A, CEACAM20, CIMIP2C, CIMIP5, CIROZ, CLEC1A, CLEC6A, CLXN, CNGB1, CNTNAP4, COL6A5, CPLX3, CRH, CRISP1, CRMP1, CRYGN,
CSF1R, DCTN2, DEFB109B, DIO1, DIPK1C, DMRT1, DOK7, DRC7, DSC1, DUSP12, EDN3, EFCAB3, EFCC1, EMP1, EN1, EXTL1, FABP1, FAM120A, FAM131C, FAM43B, FBXO40, FGF16, FOXG1, GABRB1, GARIN1A,
GASK1B, GATA4, GCSAML, GDPD3, GPD1, GPR150, GRAP2, GRIN1, GSC, GUSB, HBA2, HGD, HLF, HNF4A, HTD2, HTR3B, HUS1B, IL12A, IL21R, IQCN, IZUMO4, KCNA1, KCNA6, KLHL33, KLK15,
KRT17, LCN2, LGALS7B, LHX6, LOX, LPO, LRRC10B, LRRC31, LRRC38, LRRC66, LYPD6, MAP2K7, MATCAP2, MCHR1, MCHR2, MFSD2A, MPI, MPP4, MPPED1, MRPL17, MRPS11, MRPS26, MRPS28, MUC20, MYBPHL,
MYH10, MYL10, NAA11, NANOGNB, NGEF, NPIPA3, NPIPB8, NRAP, NTN5, OAS3, OC90, ONECUT1, OR2A2, OR2AG1, OR2C1, OR52E5, OR56B1, OR6B1, PADI6, PATE2, PCDH8, PCDHB12, PDCD1, PDYN, PIK3R6,
PKD2L1, PLA2G4D, PLA2G4E, PLCD3, PNLIPRP1, PPP2R2C, PROX2, PTCRA, PTOV1, PTPN20, RACK1, REST, RIN1, RNF113B, RNF183, S100A5, SAA4, SACK1A, SAMD7, SDCBP, SECTM1, SERPINB2, SFTPC, SI, SIGLEC15,
SLC22A24, SLC25A41, SLC28A1, SLC52A1, SLITRK1, SLX1A, SMPD1, SORT1, SOWAHA, SPATA22, SPDYE4, SPINK13, SPMIP3, SPRR2F, SSB, SSTR1, ST3GAL1, STING1, SULT2A1, SULT6B1, TACR2, TAS2R13, TBC1D10C, TCF21, TDRD9,
TEX53, THTPA, TLE7, TLL2, TM4SF20, TMED1, TMEM119, TMEM121, TMEM278, TMEM67, TRIM13, TRIM7, TRPM5, TRPV5, TTLL13, TXLNB, UBB, UPK3A, VCX3A, XPNPEP2, ZC3H12D, ZGRF1, ZNF683, ZPLD1, ZSCAN4
